LJP009 A549 24H-BX-795-10
Homo sapiens, Enrichr library LINCS L1000 Chem Pert

Set type: genes differentially expressed after treatment with a drug or compound
Resource: https://clue.io/

Up-regulated or higher (40):
- CCL2 (C-C motif chemokine ligand 2)
- INPP1 (inositol polyphosphate-1-phosphatase)
- CPM (carboxypeptidase M)
- SQOR (sulfide quinone oxidoreductase)
- NT5E (5'-nucleotidase ecto)
- GPRC5B (G protein-coupled receptor class C group 5 member B)
- CRYBG1 (crystallin beta-gamma domain containing 1)
- TIPARP (TCDD inducible poly(ADP-ribose) polymerase)
- DUSP4 (dual specificity phosphatase 4)
- PIP (prolactin induced protein)
- SOX4 (SRY-box transcription factor 4)
- TM4SF1 (transmembrane 4 L six family member 1)
- NRIP1 (nuclear receptor interacting protein 1)
- FABP4 (fatty acid binding protein 4)
- TNFAIP2 (TNF alpha induced protein 2)
- RFX5 (regulatory factor X5)
- TP53I3 (tumor protein p53 inducible protein 3)
- PDK4 (pyruvate dehydrogenase kinase 4)
- FHL1 (four and a half LIM domains 1)
- TNFRSF10B (TNF receptor superfamily member 10b)
- TSC22D3 (TSC22 domain family member 3)
- SLC2A6 (solute carrier family 2 member 6)
- DACH1 (dachshund family transcription factor 1)
- GPX1 (glutathione peroxidase 1)
- ARL6IP5 (ARF like GTPase 6 interacting protein 5)
- SCD (stearoyl-CoA desaturase)
- NFKBIA (NFKB inhibitor alpha)
- TFPI2 (tissue factor pathway inhibitor 2)
- TNIP1 (TNFAIP3 interacting protein 1)
- OSBPL10 (oxysterol binding protein like 10)
- LAMA5 (laminin subunit alpha 5)
- DEGS1 (delta 4-desaturase, sphingolipid 1)
- MAP4K4 (mitogen-activated protein kinase kinase kinase kinase 4)
- DHRS7 (dehydrogenase/reductase 7)
- TFF1 (trefoil factor 1)
- NR4A2 (nuclear receptor subfamily 4 group A member 2)
- PTGS2 (prostaglandin-endoperoxide synthase 2)
- PRNP (prion protein (Kanno blood group))
- GRB10 (growth factor receptor bound protein 10)
- CFD (complement factor D)

Down-regulated or lower (26):
CDC45, ID2, CTNNAL1, COL1A1, ATAD2, CDC25A, BRCA1, RRM2, RANBP1, MCM5, ELN, CDC6, MCM6, MCM2, COL5A1, DLC1, CDKN2C, GRWD1, NIBAN1, HMOX1, CCNA2, USP1, BGN, GINS2, RFC3,
STMN1
